# CPC005 A375 24H-v-ama37-10.0

Organism: Homo sapiens
Source: Enrichr library LINCS L1000 Chem Pert
Set type: genes differentially expressed after treatment with a drug or compound
Resource: https://clue.io/

Up-regulated or higher (81):
- SGF29 (SAGA complex associated factor 29)
- EBAG9 (estrogen receptor binding site associated antigen 9)
- ANAPC5 (anaphase promoting complex subunit 5)
- ABR (ABR activator of RhoGEF and GTPase)
- ITCH (itchy E3 ubiquitin protein ligase)
- ITGB1BP1 (integrin subunit beta 1 binding protein 1)
- BRD3OS (BRD3 opposite strand)
- YME1L1 (YME1 like 1 ATPase)
- COLQ (collagen like tail subunit of asymmetric acetylcholinesterase)
- MRM2 (mitochondrial rRNA methyltransferase 2)
- ZP2 (zona pellucida glycoprotein 2)
- LIN7A (lin-7 cell polarity scaffold A)
- CAPZA2 (capping actin protein of muscle Z-line subunit alpha 2)
- KLF9 (KLF transcription factor 9)
- DECR2 (2,4-dienoyl-CoA reductase 2)
- GMFB (glia maturation factor beta)
- SFRP1 (secreted frizzled related protein 1)
- ARFGAP1 (ARF GTPase activating protein 1)
- BBS4 (Bardet-Biedl syndrome 4)
- IGHM (immunoglobulin heavy constant mu)
- BTF3P11 (basic transcription factor 3 pseudogene 11)
- IKZF1 (IKAROS family zinc finger 1)
- ZNF93 (zinc finger protein 93)
- DNMT1 (DNA methyltransferase 1)
- CRYGC (crystallin gamma C)
- VIPAS39 (VPS33B interacting protein, apical-basolateral polarity regulator, spe-39 homolog)
- FRMPD1 (FERM and PDZ domain containing 1)
- TAOK2 (TAO kinase 2)
- OGT (O-linked N-acetylglucosamine (GlcNAc) transferase)
- EIF1AX (eukaryotic translation initiation factor 1A X-linked)
- TBC1D1 (TBC1 domain family member 1)
- CACNA1I (calcium voltage-gated channel subunit alpha1 I)
- JMJD7 (jumonji domain containing 7)
- KLHL20 (kelch like family member 20)
- EXOSC4 (exosome component 4)
- TALDO1 (transaldolase 1)
- TANC2 (tetratricopeptide repeat, ankyrin repeat and coiled-coil containing 2)
- ADRA1A (adrenoceptor alpha 1A)
- MAPRE3 (microtubule associated protein RP/EB family member 3)
- FUBP1 (far upstream element binding protein 1)
- KLHL26 (kelch like family member 26)
- IMPDH1 (inosine monophosphate dehydrogenase 1)
- CRYGB (crystallin gamma B)
- AKR1C2 (aldo-keto reductase family 1 member C2)
- ZNF839 (zinc finger protein 839)
- ZNRF4 (zinc and ring finger 4)
- NRG1 (neuregulin 1)
- DYNC1LI2 (dynein cytoplasmic 1 light intermediate chain 2)
- GUF1 (GTP binding elongation factor GUF1)
- CRYGA (crystallin gamma A)
- UCP3 (uncoupling protein 3)
- NPM1 (nucleophosmin 1)
- MTCL1 (microtubule crosslinking factor 1)
- CRIM1 (cysteine rich transmembrane BMP regulator 1)
- GRIN1 (glutamate ionotropic receptor NMDA type subunit 1)
- APMAP (adipocyte plasma membrane associated protein)
- ARHGAP19 (Rho GTPase activating protein 19)
- DNAI2 (dynein axonemal intermediate chain 2)
- DSP (desmoplakin)
- MEAK7 (MTOR associated protein MEAK7)
- TJAP1 (tight junction associated protein 1)
- CCND2 (cyclin D2)
- PRL (prolactin)
- EYA2 (EYA transcriptional coactivator and phosphatase 2)
- ASB4 (ankyrin repeat and SOCS box containing 4)
- ASXL2 (ASXL transcriptional regulator 2)
- RELB (RELB proto-oncogene, NF-kB subunit)
- AKT3 (AKT serine/threonine kinase 3)
- ANK1 (ankyrin 1)
- PLEKHH3 (pleckstrin homology, MyTH4 and FERM domain containing H3)
- ZRSR2 (zinc finger CCCH-type, RNA binding motif and serine/arginine rich 2)
- IL16 (interleukin 16)
- KCND2 (potassium voltage-gated channel subfamily D member 2)
- CCDC144A (coiled-coil domain containing 144A)
- DLGAP4 (DLG associated protein 4)
- CRY2 (cryptochrome circadian regulator 2)
- BAHCC1 (BAH domain and coiled-coil containing 1)
- MPZL1 (myelin protein zero like 1)
- CCKBR (cholecystokinin B receptor)
- HUS1 (HUS1 checkpoint clamp component)
- GABBR2 (gamma-aminobutyric acid type B receptor subunit 2)

Down-regulated or lower (26):
ACRV1, ADD3, ARHGAP35, ARL3, ATXN7L1, AURKA, BABAM2, BBLN, CCR1, CD68, CDC6, CPS1, CREBBP, DEPDC5, DFFB, DHRS12, DYNLL1, EPHB1, FOXG1, GATA3, INPP1, PLSCR1, TIMM9, TLCD3A, TSR3,
UBE2J1
